CPC006 A673 6H-BRD-K26664453-10.0
Homo sapiens, Enrichr library LINCS L1000 Chem Pert

Set type: genes differentially expressed after treatment with a drug or compound
Resource: https://clue.io/

Up-regulated or higher (65):
- CCL25 (C-C motif chemokine ligand 25)
- TMED10 (transmembrane p24 trafficking protein 10)
- GNAI2 (G protein subunit alpha i2)
- LOXL1 (lysyl oxidase like 1)
- GDI2 (GDP dissociation inhibitor 2)
- FAM184A (family with sequence similarity 184 member A)
- ATP11B (ATPase phospholipid transporting 11B (putative))
- GPR137 (G protein-coupled receptor 137)
- ABCD3 (ATP binding cassette subfamily D member 3)
- DHTKD1 (dehydrogenase E1 and transketolase domain containing 1)
- PKP3 (plakophilin 3)
- PPP1CA (protein phosphatase 1 catalytic subunit alpha)
- FKBP1A (FKBP prolyl isomerase 1A)
- ASPN (asporin)
- CUL4B (cullin 4B)
- DENR (density regulated re-initiation and release factor)
- OXA1L (OXA1L mitochondrial inner membrane insertase)
- GTSE1 (G2 and S-phase expressed 1)
- KCNF1 (potassium voltage-gated channel modifier subfamily F member 1)
- AOX1 (aldehyde oxidase 1)
- CBLL1 (Cbl proto-oncogene like 1)
- CAPN10 (calpain 10)
- SIRT3 (sirtuin 3)
- HTR3A (5-hydroxytryptamine receptor 3A)
- BCLAF1 (BCL2 associated transcription factor 1)
- RBPMS (RNA binding protein, mRNA processing factor)
- CGREF1 (cell growth regulator with EF-hand domain 1)
- ABR (ABR activator of RhoGEF and GTPase)
- INHBE (inhibin subunit beta E)
- GOLGA1 (golgin A1)
- PLPBP (pyridoxal phosphate binding protein)
- EDA (ectodysplasin A)
- ZC3H7B (zinc finger CCCH-type containing 7B)
- CASP6 (caspase 6)
- JUN (Jun proto-oncogene, AP-1 transcription factor subunit)
- ASRGL1 (asparaginase and isoaspartyl peptidase 1)
- TBC1D9B (TBC1 domain family member 9B)
- ACO2 (aconitase 2)
- CHRD (chordin)
- EML4 (EMAP like 4)
- ZW10 (zw10 kinetochore protein)
- LGI1 (leucine rich glioma inactivated 1)
- HADHA (hydroxyacyl-CoA dehydrogenase trifunctional multienzyme complex subunit alpha)
- CD33 (CD33 molecule)
- HBS1L (HBS1 like translational GTPase)
- MVB12B (multivesicular body subunit 12B)
- PPP1R14B (protein phosphatase 1 regulatory inhibitor subunit 14B)
- HSPA13 (heat shock protein family A (Hsp70) member 13)
- FERMT2 (FERM domain containing kindlin 2)
- IFNA2 (interferon alpha 2)
- CCL18 (C-C motif chemokine ligand 18)
- MNAT1 (MNAT1 component of CDK activating kinase)
- GYS1 (glycogen synthase 1)
- ISYNA1 (inositol-3-phosphate synthase 1)
- TCERG1 (transcription elongation regulator 1)
- NPRL3 (NPR3 like, GATOR1 complex subunit)
- GPC4 (glypican 4)
- DSE (dermatan sulfate epimerase)
- C5 (complement C5)
- SMYD3 (SET and MYND domain containing 3)
- ATP2B2 (ATPase plasma membrane Ca2+ transporting 2)
- AP2S1 (adaptor related protein complex 2 subunit sigma 1)
- CAB39 (calcium binding protein 39)
- NPM1 (nucleophosmin 1)
- HEMK1 (HemK methyltransferase 1, mitochondrial release factors N(5)-glutamine)

Down-regulated or lower (45):
ABCG1, AJAP1, ALOX5AP, ANGPT1, ATP2A3, ATXN2L, AVPR2, CADM4, CASP3, CCL27, CDC14A, CDC25A, CFAP68, CHIC2, COPZ2, CUL4B, DCAF6, DKC1, DNAJC1, DRAP1, DYNLL1, ERN1, EXOSC5, FOXC2, GMNN,
GSAP, HUNK, HUS1, ITGB4, KRIT1, LPGAT1, MBD3, MELK, MTCL1, NALF2, NRG1, OCEL1, PPWD1, PRUNE1, PTPRC, PWP1, TACC2, TMEM109, ZNF10, ZNF586
